Organism: Homo sapiens
Source: Harmonizome dataset LINCS L1000 CMAP Signatures of Differentially Expressed Genes for Small Molecules
Set type: small molecule perturbation
Association: gene-small molecule associations by differential expression of gene following small molecule perturbation
Measurement: gene expression by L1000 assay

Increased expression (191):
1060P11.3, ABCF3, ABCG1, ACTL6A, ADIPOQ, ADIRF, AHR, AK2, AKAP12, ANGPTL4, ANPEP, ARFIP2, ARHGAP29, ASNS, ATF3, ATP6V0B, ATP6V1D, ATP6V1E1, AZGP1, BUD23, CAV1, CAV2, CCN1, CCN2, CCT2,
CD47, CEBPB, CETN2, CFAP298, CFD, CFH, CHI3L1, CHIT1, CITED2, CLN5, COL15A1, COL3A1, CREG1, CRYAB, CSTA, CTSZ, CXCL1, CXCL13, CXCL14, CXCL8, CXCL9, CYCS, CYP26B1, DCN, DDX3Y,
DHRS2, DLD, DNAJB1, DRAP1, DRC9, DUSP5, EBNA1BP2, EGR1, EIF1AY, EIF4A1, EPB41L2, EZR, FABP4, FGFR3, FOS, FOSB, FTH1, FUCA1, G0S2, G6PD, GAPDH, GDF15, GNA11, GOT1, GPRC5A,
GRN, GTF2A2, HERC5, HK2, HLF, HMG20B, HOPX, HPCAL1, HSPA4L, HSPB8, IFNGR1, IGKC, IGL, IL17RB, ITGA3, ITM2A, KCNJ16, KCTD5, KRT14, KRT15, KRT17, KRT18, KRT7, LCN2, LGALS1,
LGALS3, LGALS8, LIMCH1, LUM, MAGEA12, MAGEA3, MAGEA6, MAGEB2, MAP7, MBOAT7, MCL1, MET, MLF1, MMP9, MOSPD1, MXRA5, MYBPC1, MYCBP, NAT1, NDRG1, NEAT1, NEU1, NFIB, NOSIP, NPL,
NQO1, NQO2, NR4A1, NUP98, NUPR1, OAT, PCDH9, PCMT1, PCOLCE2, PDCD6, PHLDA2, PIP, PLA2G15, PMP22, PNP, POLR2L, PRKCZ, PSMD13, PTGDS, PTGER4, QPCT, RAB11FIP1, RAC2, RAD9A, RGCC,
RNF13, RNF167, RPS4Y1, SCPEP1, SDC4, SDF2L1, SERPINI1, SIK1, SKIC2, SLC14A1, SLC16A3, SLC25A4, SMYD3, SOX9, SPINK2, SQSTM1, SRGN, STAT1, STX1A, TACSTD2, TBX3, TFF3, TFPI, TFRC, TGFA,
TIPARP, TLR4, TMCO1, TMEM50B, TNFSF10, TPD52, TRAPPC3, TSPAN4, TUFT1, UBE2S, VAMP3, VAMP7, VWA5A, WIPI1, WNT5A, ZBTB18

Decreased expression (295):
LDLR, DCLK1, DBN1, ENC1, TYMS, NEFM, UCHL1, ARMCX2, ENPP2, PSD3, MAPK6, ESRP1, STMN2, TGFBI, ALDH5A1, CD200, PRDX2, KYNU, PELI2, MARCKSL1, CLIP3, AHNAK2, RGS5, ZBTB10, SLC39A8,
CYFIP2, CD69, SOX17, IGFBP2, DAPK1, CYTIP, NCK2, PCGF2, NCOA2, TMEM97, RCN1, DTX4, ATP2B4, TLE1, SENP6, MEIS1, LEF1, NTS, TLE4, UBE2E3, CEACAM6, MIF, EYA1, CRISP3, LRIG1,
NES, TOX3, PGRMC1, HEY1, RASGRP1, FSD1, HDGFL3, KCNE4, CD24, PHGDH, ZMYND8, SMC1A, TPBG, PIK3C2B, FBXO21, ST6GAL1, KBTBD11, FLRT2, RDX, AKR1C2, SORL1, ST6GALNAC5, TCF4, MAP3K8, SCN3A,
FGG, AKR1C1, GPX2, CALB1, SINHCAF, MYO10, CRELD2, PBX3, SMARCA4, IRAG2, EPHA3, ID1, SLC7A11, CHRNA3, FZD3, BCL11A, CDK4, CDKN1B, PTPRD, STC1, BEX4, CDK2AP1, ZFTA, NETO2, BASP1,
FADS2, MARCKS, VCAN, FGB, EPCAM, STK26, DKK3, GPM6B, MFHAS1, ADNP, FOXM1, KLF9, TSPAN7, FBLN1, TP53I3, MAP4K4, ZMIZ1, ITGA4, STAT6, HNRNPD, LOX, KLK10, AP1S2, C14orf132, JARID2,
GRIA2, MECOM, ZFP36L1, QPRT, MLLT11, MMD, AUTS2, RBP1, ST7, NEFL, ALCAM, DACH1, ZNF532, CXCR4, MACF1, ANK2, TUSC3, PLCB1, BAZ2B, SPINK1, ATP9A, PTPRZ1, BRD1, MAP1B, USP7,
RAB31, XIST, ECM1, MYRF, SOCS2, MAB21L2, UBE2E1, NME4, FADS1, GREM1, COL4A5, BCHE, PCBP4, S100A8, IGHD, SCD, F13A1, SCG5, CELF2, FSCN1, PLAGL1, ZMYM2, GPM6A, PDE10A, NRCAM,
ASPN, SEPTIN9, SOX11, PTCH1, IGHM, CLEC11A, PPIB, FABP5, NREP, NSG1, SULF1, TCF12, VGLL4, MTSS1, GABPB1, MDFIC, FAM171A1, JAM3, GNAS, ST18, ETFB, SELE, SLC4A4, FEZ1, LGALS3BP,
LMNB1, ARPP19, TMSB15B, CDK5R1, MFAP2, YWHAZ, THBS1, COL18A1, NBN, ID4, ANP32B, ARAP2, CD93, NLGN4X, MYH10, GPC3, CDH11, PTMA, MAGED1, GNAQ, DNTT, CRABP1, EFS, ARSL, RUFY3,
DOCK10, HNRNPA1, ANK3, MDK, IFITM2, MYL6B, COL1A1, FZD10, LGR5, REC8, ZIC1, COL11A1, PLP1, DPYSL3, CCND2, ATP8A1, RABGAP1L, ACKR3, CNR1, SPON1, KAT6B, FHL1, SERPINA1, SQLE, ZHX2,
AKT1, GLUL, PTGIS, VCAM1, CADM1, CD99, PAFAH1B3, AK4, FZD7, SLC16A2, STMN1, NISCH, PON2, GUCY1A1, CDH6, TOP2B, JMJD1C, BTG1, IFI16, ZFAND5, EVL, TNIK, ARID1A, BEX1, IFITM1,
HTR2B, ERBB2, DCX, OLFML3, DUSP4, KRT20, COCH, REEP1, TMX4, RAD23B, RALGDS, DCHS1, MAPK1IP1L, SALL1, TMEFF1, LRRC41, COLEC12, FXYD3, ZFP36L2, AEBP1

Gene list: BRD-A19037878_trichostatin A_NEU_24.0_h_10.0_um
